# LJP008 HA1E 24H-LY2603618-10

Organism: Homo sapiens
Source: Enrichr library LINCS L1000 Chem Pert
Set type: genes differentially expressed after treatment with a drug or compound
Resource: https://clue.io/

Up-regulated or higher (87):
- AGTR1 (angiotensin II receptor type 1)
- BCHE (butyrylcholinesterase)
- CAMK2N1 (calcium/calmodulin dependent protein kinase II inhibitor 1)
- CDKN1A (cyclin dependent kinase inhibitor 1A)
- CHERP (calcium homeostasis endoplasmic reticulum protein)
- CSTA (cystatin A)
- CYBRD1 (cytochrome b reductase 1)
- DDB2 (damage specific DNA binding protein 2)
- DDIT4 (DNA damage inducible transcript 4)
- DLK1 (delta like non-canonical Notch ligand 1)
- DUSP14 (dual specificity phosphatase 14)
- DUSP6 (dual specificity phosphatase 6)
- DYRK3 (dual specificity tyrosine phosphorylation regulated kinase 3)
- EFHD2 (EF-hand domain family member D2)
- EGR1 (early growth response 1)
- ELANE (elastase, neutrophil expressed)
- EPHA2 (EPH receptor A2)
- FAS (Fas cell surface death receptor)
- FDXR (ferredoxin reductase)
- FOSL1 (FOS like 1, AP-1 transcription factor subunit)
- GABRE (gamma-aminobutyric acid type A receptor subunit epsilon)
- GADD45A (growth arrest and DNA damage inducible alpha)
- GAL (galanin and GMAP prepropeptide)
- GALE (UDP-galactose-4-epimerase)
- GDF15 (growth differentiation factor 15)
- GPX1 (glutathione peroxidase 1)
- H2AC25 (H2A clustered histone 25)
- H2AC6 (H2A clustered histone 6)
- H2BC12 (H2B clustered histone 12)
- H2BC12L (H2B clustered histone 12 like)
- H2BC5 (H2B clustered histone 5)
- HEXIM1 (HEXIM P-TEFb complex subunit 1)
- HSD17B11 (hydroxysteroid 17-beta dehydrogenase 11)
- HSPA5 (heat shock protein family A (Hsp70) member 5)
- ID1 (inhibitor of DNA binding 1)
- IER2 (immediate early response 2)
- IER5 (immediate early response 5)
- IL13RA2 (interleukin 13 receptor subunit alpha 2)
- INPP1 (inositol polyphosphate-1-phosphatase)
- IRS2 (insulin receptor substrate 2)
- JUNB (JunB proto-oncogene, AP-1 transcription factor subunit)
- KIF14 (kinesin family member 14)
- KRT17 (keratin 17)
- KRT18 (keratin 18)
- KRT6B (keratin 6B)
- LDLR (low density lipoprotein receptor)
- MAGEA3 (MAGE family member A3)
- MAGEA6 (MAGE family member A6)
- MCL1 (MCL1 apoptosis regulator, BCL2 family member)
- MKNK2 (MAPK interacting serine/threonine kinase 2)
- MPO (myeloperoxidase)
- NOSIP (nitric oxide synthase interacting protein)
- NPTX2 (neuronal pentraxin 2)
- NTS (neurotensin)
- P4HTM (prolyl 4-hydroxylase, transmembrane)
- PEG3 (paternally expressed 3)
- PHLDA2 (pleckstrin homology like domain family A member 2)
- PLAC8 (placenta associated 8)
- PMAIP1 (phorbol-12-myristate-13-acetate-induced protein 1)
- PPP1R15A (protein phosphatase 1 regulatory subunit 15A)
- PSPH (phosphoserine phosphatase)
- PTP4A1 (protein tyrosine phosphatase 4A1)
- RALGDS (ral guanine nucleotide dissociation stimulator)
- RNF6 (ring finger protein 6)
- RPS27L (ribosomal protein S27 like)
- SAP18 (Sin3A associated protein 18)
- SERPINB5 (serpin family B member 5)
- SERPINE2 (serpin family E member 2)
- SESN1 (sestrin 1)
- SHC1 (SHC adaptor protein 1)
- SOX9 (SRY-box transcription factor 9)
- STAT1 (signal transducer and activator of transcription 1)
- TIMM22 (translocase of inner mitochondrial membrane 22)
- TIMP1 (TIMP metallopeptidase inhibitor 1)
- TMBIM6 (transmembrane BAX inhibitor motif containing 6)
- TMT1A (thiol methyltransferase 1A)
- TNFRSF10B (TNF receptor superfamily member 10b)
- TOB1 (transducer of ERBB2, 1)
- TOP1 (DNA topoisomerase I)
- TPSAB1 (tryptase alpha/beta 1)
- TPSB2 (tryptase beta 2)
- TRIAP1 (TP53 regulated inhibitor of apoptosis 1)
- TRIM22 (tripartite motif containing 22)
- YBX3 (Y-box binding protein 3)
- ZDHHC11 (zDHHC palmitoyltransferase 11)
- ZMAT3 (zinc finger matrin-type 3)
- ZMYM2 (zinc finger MYM-type containing 2)

Down-regulated or lower (94):
ACKR3 AK4 AKR1B10 AKR1C1 AKR1C3 AOPEP AUTS2 BNIP3 BNIP3L CADM1 CBR3 CDH6 COL14A1 COL5A1 COLEC12 CRYAB DAPK1 DKK3 DPYSL2 DPYSL3 DST EFHD1 EGLN3 EMP2 EPHA3
EPHB2 FABP7 FHL1 FOXF1 FZD7 GATA6 GRB10 GUCY1A1 HILPDA ICAM2 ID4 IGFBP5 IL1R1 IMPA2 ISOC1 ITGB1BP1 ITGBL1 JCHAIN KMO LAMA4 LOC100272216 LPCAT1 LTBP1 LTBP2 MATN2
MEIS1 MGP MMP12 MN1 MYCN NEDD9 NRCAM PALLD PBK PENK PGK1 PLBD1 PLCB1 PLOD2 PROM1 PTCH1 PTGIS PTN QPRT RBM15B RGS5 SFRP1 SLC5A3 SLIT2 SMAD3
SOX4 SPAG4 SPOCK2 SV2C TIMP3 TLCD3A TNS1 TNS3 TOX3 TRAF5 TTC3 TTC39A UCP2 VCAM1 VWF WNT5A WWTR1 XPO7 ZNF423
